Set: BHMT
Species: Homo sapiens
Database: Harmonizome dataset CM4AI KOLF21J CRISPRi Gene Perturbation Atlas
Description: betaine--homocysteine S-methyltransferase. This gene encodes a cytosolic enzyme that catalyzes the conversion of betaine and homocysteine to dimethylglycine and methionine, respectively. Defects in this gene could lead to hyperhomocyst(e)inemia, but such a defect has not yet been observed. [provided by RefSeq, Jul 2008] (NCBI Entrez Gene Database, 635)
Set type: gene perturbation
Association: gene-gene perturbation associations by differential expression of gene A following perturbation of gene B
Measurement: gene expression by RNA-seq

Increased expression (232):
WEE2, MILR1, HES4, NCF1, NOD2, RRAD, AADACL4, UCP1, MTTP, DSG3, GDNF, EPPIN, TRIM15, NDRG1, FOXL1, PLEKHG7, IL4I1, ABCC9, NOTO, SLC5A1, SCG2, OR4F17, PPBP, GABRA6, SFXN3,
FABP12, CLEC5A, LRRIQ4, HBB, BHMT2, ATOH1, ADH6, CPLX4, VCL, ZAP70, OR2AJ1, LRRC10B, TAL2, MYOM3, ALPK2, PECAM1, LYNX1, ARSF, C12orf71, THRSP, IQCF1, GMFG, TMC3, SYCP2, SPMAP1,
ROPN1L, ROPN1B, OPRM1, CXCL13, RD3, C9orf43, PIRT, TTR, CMKLR1, ARL14EPL, PTH1R, STING1, SPMIP1, SPMIP9, MYMK, MUCL3, CFAP276, MEIOSIN, CATSPERZ, DIPK1C, CABCOCO1, PMIS2, SDR16C5, MS4A3, LRIT3,
AKR1D1, TNFRSF19, EDAR, C1orf87, DMP1, PRB2, NAMPT, CD300LG, ATP13A5, HAPLN2, IL5, LRRN4CL, BEST2, ASIC4, GPR85, TAS1R1, GJD2, C1QL2, CFAP45, RUNX3, NHLRC4, FAM3D, SPACA5, CXCR2, PCDHGA4,
ALOXE3, FCN3, ECM1, IL40, HOPX, GOLGA6C, TBC1D26, ALOX15B, HLA-DQA1, ITGAM, ACKR2, CTXN2, IL9R, GH2, GLT6D1, CYP2C19, ZP1, TRIM55, LRRC36, PTGIR, BPIFB4, CXCR6, CALHM1, LYG2, EFCAB9,
TDRD10, EXTL1, LAIR1, ACCSL, TREH, CSF3R, ARHGAP20, APOH, HUS1B, MBOAT4, TTBK1, KCNJ13, WFDC11, TECTB, TTC22, TXNDC17, FGF4, SETD6, CH25H, CNGB1, WFDC13, ZNF835, GJC2, GCNT3, SPON2,
RTP1, RXRG, HES2, RIIAD1, GOLGA8R, SLC10A6, GBX1, KCNJ15, CD8A, PLA2G12B, OTOP3, SLC28A1, CTSF, SLC25A31, NMBR, MSMP, SERPINB5, LPA, RP1, GCSAML, OR4M2, TMEM52B, PCDHAC2, GALNT5, BRD1,
ZC3H11A, ACKR3, ANAPC2, EML2, TMEM70, PLBD2, NDUFB6, H1-1, EPHB1, LOC730098, KDM3A, CCN2, ATF7IP2, GRIN2B, AMBP, TECTA, SVBP, MEGF10, KPNA1, FNDC3B, DYNC1H1, LPAR6, PDCD6IP, MRPL1, CLEC4G,
COX7A1, GREM1, PCDHB9, ATP1A1, JCAD, SMYD3, KANK2, SYNPR, RPS23, CTDSP2, RAB3GAP2, RPS19, EFNA4, RTL4, POLR1B, GATA4, FABP3, HERPUD2, NPHP4, WNK2, EIF3I, LCOR, UBE2E1, CSMD3, ADAMTS4,
HAPSTR1, YPEL2, CCDC51, MAP3K14, DBN1, SELENOH, ARHGAP32

Decreased expression (93):
- INPP5J (inositol polyphosphate-5-phosphatase J)
- ZNF226 (zinc finger protein 226)
- ADPRHL1 (ADP-ribosylhydrolase like 1)
- SMIM36 (small integral membrane protein 36)
- BTBD18 (BTB domain containing 18)
- FAM110D (family with sequence similarity 110 member D)
- MMP28 (matrix metallopeptidase 28)
- SNX2 (sorting nexin 2)
- HTRA1 (HtrA serine peptidase 1)
- TAS2R31 (taste 2 receptor member 31)
- TSHR (thyroid stimulating hormone receptor)
- NIPAL2 (NIPA like domain containing 2)
- TMEM138 (transmembrane protein 138)
- BARX1 (BARX homeobox 1)
- ZBTB42 (zinc finger and BTB domain containing 42)
- LTBP2 (latent transforming growth factor beta binding protein 2)
- UAP1L1 (UDP-N-acetylglucosamine pyrophosphorylase 1 like 1)
- LRRC63 (leucine rich repeat containing 63)
- ARHGDIB (Rho GDP dissociation inhibitor beta)
- LY6G5C (lymphocyte antigen 6 family member G5C)
- CFAP299 (cilia and flagella associated protein 299)
- BNC1 (basonuclin zinc finger protein 1)
- VXN (vexin)
- ENTPD2 (ectonucleoside triphosphate diphosphohydrolase 2)
- CFAP73 (cilia and flagella associated protein 73)
- TEKTIP1 (tektin bundle interacting protein 1)
- SERPIND1 (serpin family D member 1)
- SDS (serine dehydratase)
- ATP10B (ATPase phospholipid transporting 10B (putative))
- CXCR4 (C-X-C motif chemokine receptor 4)
- ATP6V0A2 (ATPase H+ transporting V0 subunit a2)
- REL (REL proto-oncogene, NF-kB subunit)
- RHBG (Rh family B glycoprotein)
- AP3B2 (adaptor related protein complex 3 subunit beta 2)
- COL6A3 (collagen type VI alpha 3 chain)
- TVP23B (trans-golgi network vesicle protein 23 homolog B)
- A2M (alpha-2-macroglobulin)
- VSTM4 (V-set and transmembrane domain containing 4)
- RRN3 (RNA polymerase I transcription factor RRN3)
- OVGP1 (oviductal glycoprotein 1)
- BRINP2 (BMP/retinoic acid inducible neural specific 2)
- CCDC81 (coiled-coil domain containing 81)
- MAK16 (MAK16 homolog)
- LEPROTL1 (leptin receptor overlapping transcript like 1)
- KTN1 (kinectin 1)
- C1orf198 (chromosome 1 open reading frame 198)
- RAB43 (RAB43, member RAS oncogene family)
- FMN2 (formin 2)
- TYW5 (tRNA-yW synthesizing protein 5)
- TAF10 (TATA-box binding protein associated factor 10)
- SLC12A6 (solute carrier family 12 member 6)
- SLC27A5 (solute carrier family 27 member 5)
- MFSD2B (MFSD2 lysolipid transporter B, sphingolipid)
- ZNF660-ZNF197 (ZNF660-ZNF197 readthrough)
- PCDHGA6 (protocadherin gamma subfamily A, 6)
- REC114 (REC114 meiotic recombination protein)
- GNG7 (G protein subunit gamma 7)
- EXOG (exo/endonuclease G)
- ELP1 (elongator acetyltransferase complex subunit 1)
- RANGRF (RAN guanine nucleotide release factor)
- HTRA3 (HtrA serine peptidase 3)
- TMEM154 (transmembrane protein 154)
- ATG5 (autophagy related 5)
- OMA1 (OMA1 zinc metallopeptidase)
- HYI (hydroxypyruvate isomerase (putative))
- PPIL6 (peptidylprolyl isomerase like 6)
- RBM43 (RNA binding motif protein 43)
- PLEKHA4 (pleckstrin homology domain containing A4)
- UBE2C (ubiquitin conjugating enzyme E2 C)
- TPT1 (tumor protein, translationally-controlled 1)
- MEI4 (meiotic double-stranded break formation protein 4)
- GRIN2D (glutamate ionotropic receptor NMDA type subunit 2D)
- NTMT1 (N-terminal Xaa-Pro-Lys N-methyltransferase 1)
- DMAP1 (DNA methyltransferase 1 associated protein 1)
- ZGRF1 (zinc finger GRF-type containing 1)
- SLC16A10 (solute carrier family 16 member 10)
- GATM (glycine amidinotransferase)
- FRMD5 (FERM domain containing 5)
- ABCD3 (ATP binding cassette subfamily D member 3)
- SLC2A4 (solute carrier family 2 member 4)
- RNF2 (ring finger protein 2)
- H1-10 (H1.10 linker histone)
- NID1 (nidogen 1)
- PARD6A (par-6 family cell polarity regulator alpha)
- RB1 (RB transcriptional corepressor 1)
- ATXN7 (ataxin 7)
- FAM53A (family with sequence similarity 53 member A)
- DST (dystonin)
- VWDE (von Willebrand factor D and EGF domains)
- TTF2 (transcription termination factor 2)
- BCAR3 (BCAR3 adaptor protein, NSP family member)
- MERTK (MER proto-oncogene, tyrosine kinase)
- PSRC1 (proline and serine rich coiled-coil 1)
